# Mswi Smarcb1 Smarcb1-Null Settings GSE124903 7

Organism: Homo sapiens
Source: Enrichr library RNAseq Automatic GEO Signatures Human
Set type: genes differentially expressed between conditions of a GEO RNA-seq study

Up-regulated or higher (249):
ABHD14B, AC090283.3, ACAT1, ADGRE5, ADRB1, AGFG2, AL589743.1, ANGPT1, ANKRD20A9P, ARHGEF28, ATE1, ATXN2, B2M, BCDIN3D, BCL3, BHLHE40, BMERB1, BP-21264C1.1, C19orf44, C1D, C1DP1, CABYR, CAMK1D, CASP7, CCDC8,
CCND3, CDIN1, CEBPD, CEMIP, CLIP1, COL3A1, COL5A2, COMT, CREM, CRTAC1, CSNK1A1, CTB-50E14.5, CTC-575D19.1, CTSL, CYTH3, DBP, DCAF6, DCLK1, DCN, DDX39AP1, DENND4A, DIRAS2, DUXAP8, DUXAP9, EEF1AKMT3,
EIF3D, ELL, EMILIN1, EMP1, FBXO45, FOXC1, FOXJ2, FPGT, GBP2, GFY, GMDS, GSG1, GUCA1B, GUCY2F, GYPE, H2AJ, HIC1, HLA-DRB1, HOPX, HOXA11, HOXA13, HOXA4, HOXA7, HOXB4, HOXC10,
HOXC12, HOXC4, HOXC5, HOXC6, HOXC8, HOXC9, HOXD9, HPS1, HRCT1, HS3ST3B1, HSD11B1, HSD17B1, HSD17B11, HSPA4L, IFI35, IGFL3, IL26, INTS14, ITGA4, ITIH5, ITPRID2, KLF9, KLHDC10, KRT10, KRT12,
KRT20, KRT222, KRT223P, KRT23, KRT24, KRT25, KRT27, KRT28, KRTAP4-11, KRTAP4-2, KRTAP4-4, KRTAP4-9, KRTAP9-1, LETMD1, LGALS3, LIF, LLNLR-285B5.1, LUM, MBNL1, MCTP2, MDM2, MEGF11, MPV17L, MR1, MRPS10,
MTMR11, MTPAP, MTUS1, MYH13, MYH4, MYL12B, MYNN, NAV3, NBEAP3, NCR3LG1, NDFIP1, NEK9, NFAT5, NFATC2, NFIC, NFIX, NFKB1, NPRL3, NR1D1, NR4A2, NSMCE1, NUDT19, NUPR1, NXT2, OR2S1P,
OR7E116P, OSMR, PARP4, PDCD7, PDE12, PDE8A, PDX1, PEG3, PHLDB3, PLD6, PLP2, PLPP3, PMFBP1, POGLUT3, PPFIBP1, PRAME, PTHLH, PTRH2, PXDC1, RAB32, RAB3IL1, RAD51C, RASL11A, RASSF1, RDH10,
RELA, RERG, RIN1, RNF111, RNH1, RORA, RP11-152F13.10, RP11-241F15.1, RP11-329A14.1, RP5-1028K7.3, RPS4X, RTL9, RUNX3, RWDD2B, RXRB, SEPTIN7P3, SFMBT2, SH2D1A, SH3RF2, SHOX, SLC51B, SLFN11, SMG9, SMIM15, SMIM3,
SMOC2, SMOX, SNX17, SNX18P12, SNX18P13, SNX18P26, SOCS5, SPAAR, SPARCL1, SPINK2, SPP1, SPTSSA, STXBP3, TAOK2, TBCC, TBX2, TCF21, TEKT4P2, TENM1, TGM2, THG1L, TMEM117, TMEM131, TRAC, TRAV38-2DV8,
TRAV39, TRAV41, TRIM16, TRIM4, TRIM69, TXNRD2, USP40, VARS2, VMP1, WHAMM, WNT5A, XPC, ZBTB11, ZBTB38, ZFAND5, ZIM2, ZNF343, ZNF37A, ZNF41, ZNF492, ZNF583, ZNF667, ZP3, ZSCAN5A

Down-regulated or lower (250):
AASS ABLIM1 ACP2 ACTB ACVR2B ADAMTS3 ADGRV1 ADH5 AGPS ALDH2 ALDH3A2 ALDH4A1 ALPL ANP32E AP1S2 APOE ARHGEF11 ARHGEF26 ARID3B ARPC1A ATP1A1 ATP1B2 BEX4 BEX5 BIN1
BRD7 BTF3L4 C1orf226 CA8 CACHD1 CCDC14 CDIP1 CECR2 CENPF CENPU CENPV CHCHD7 CLIC4 COBLL1 CPZ CSDE1 CSRP2 CUX2 CXADR CXXC5 CYYR1 DCBLD2 DDR1 DES DHTKD1
DLG3 DMAP1 DMC1 DNM1 DNMT3A DPY19L3 DSP EIF4EBP2 EMC10 ENAH ENO2 ENPP4 EPDR1 EXTL2 FADS1 FAM111B FGF11 FLOT2 FNBP1L FOXP1 FSCN1 FTL G3BP2 GALNT8 GIGYF1
GJA1 GLDC GLMP GNAI2 GTF2IP1 GTF2IP4 GULP1 H3-3A H3P6 HMGN1 IDH2 IFFO1 IGF1R IGF2BP1 IKZF4 INPP5F IPO9 IRS2 ITGA7 ITSN1 JUP KBTBD8 KCTD3 KDM1A KLHL7
KNTC1 LDB2 LIN28B LMO4 LPIN3 LRP1 LRRCC1 MAGED4 MAGED4B MARCKSL1 MAST4 MEGF6 MEX3A MID2 MIDN MSN MT-ATP6 MT-ND2 MT-ND3 MTATP6P1 MTMR9LP MTND2P28 MYBL2 MYCN MYH10
NASP NECAB1 NECTIN3 NFE2L1 NKTR NLK NOS1AP NR6A1 NRAS NT5DC2 NUDT10 NUDT15 NUP133 NYNRIN OBSCN ODF2L ORC1 OSBPL7 OSBPL9 OXCT1 PACSIN2 PAPSS1 PARP1 PARP8 PATZ1
PCSK5 PCYT1B PDE4DIP PDE7A PDPR PELI1 PGD PKD1P5 PLAG1 PLCG1 PLD2 PLEKHO1 PLS3 PLXND1 PPP4R1 PRKD1 PRKD3 PRTFDC1 PRUNE2 PSIP1 PSMC1P1 PTBP2 PTER RAB3IP RALGPS2
RBBP4 RBBP7 RBM8A RCN2 RERE RP11-1212A22.1 RP11-641D5.1 RTKN2 SCG5 SECISBP2 SEL1L3 SELENOP SEPTIN10 SEPTIN9 SKI SLC13A3 SLC19A2 SLC25A13 SMARCC1 SMC1A SNX7 SPARC SPINK5 SRP9 SRSF10
SUMO2 SUMO3 SYNE2 TEAD2 TENM3 THEM4 TLE1 TMEM108 TMEM167A TMEM178A TMEM25 TMEM50A TRIM17 TRIM71 TRIQK TSPAN11 TSPAN14 TSPAN6 TSTD1 TUBB UCHL1 UCP2 ULK1 UNG UTRN
VANGL2 WDFY2 WDR6 XKR8 YBX1 YBX2 YWHAQ ZNF154 ZNF204P ZNF300 ZNF320 ZNF334 ZNF354C ZNF423 ZNF426 ZNF532 ZNF559 ZNF614 ZNF620 ZNF626 ZNF649 ZNF785 ZNF826P ZNF853 ZNF90

Study: GSE124903
